LJP008 HA1E 24H-pracinostat-0.37
Homo sapiens, Enrichr library LINCS L1000 Chem Pert

Set type: genes differentially expressed after treatment with a drug or compound
Resource: https://clue.io/

Up-regulated or higher (107):
LIPA, ISG15, ATP1B1, SNAP25, NRIP1, H2BC12L, NFIL3, ISYNA1, H2BC12, ELOVL5, ACKR3, EDNRB, ZNF331, MTUS1, PTP4A1, SPP1, UGT2B17, SEPTIN10, TUBB2A, BEX3, HIBCH, PRKAR2B, HPGD, HAL, FABP4,
NUDT9, SPIB, ADGRG6, MAPRE2, NDRG1, MYH10, ARHGAP29, METRN, NTS, ABCC3, HEBP1, ALDOA, HERC5, KCNK3, TPD52L1, NRCAM, SPTSSA, SLC26A2, SMPDL3A, GLRX, TRIM2, F2RL1, PTGER4, EGLN3, EEF1A2,
JAG1, KIF5C, GRK5, AHNAK2, ASPN, ADGRG2, H2AC6, SOX4, AKR1C3, TPD52, H2BC5, EPHX1, CAV1, ACOT7, TMSB15A, RAP1GAP, PDCD4, G6PD, RGS2, AKR1B10, GULP1, IMPA2, CA2, LGMN, PRSS3,
TIPARP, DHRS7, NECTIN3, CDKN1A, DAPK1, NCAM1, REEP1, ADH1B, PROM1, ABLIM1, LEPROTL1, HOXA5, BTBD3, PDGFD, CHGB, CXADR, SKAP2, CDH1, PEG10, FYN, EFNB2, VAT1, PLAAT3, TXNRD1, RAC2,
PPM1D, IFI6, H1-2, WFS1, S100A7, TSPAN7, MGST3

Down-regulated or lower (85):
- ADAM12 (ADAM metallopeptidase domain 12)
- ADI1 (acireductone dioxygenase 1)
- AUTS2 (activator of transcription and developmental regulator AUTS2)
- AZGP1 (alpha-2-glycoprotein 1, zinc-binding)
- BHLHE41 (basic helix-loop-helix family member e41)
- C6orf62 (chromosome 6 open reading frame 62)
- CBR3 (carbonyl reductase 3)
- CCL2 (C-C motif chemokine ligand 2)
- CD59 (CD59 molecule (CD59 blood group))
- CFLAR (CASP8 and FADD like apoptosis regulator)
- CKAP4 (cytoskeleton associated protein 4)
- CNN2 (calponin 2)
- COPS7A (COP9 signalosome subunit 7A)
- CSRP2 (cysteine and glycine rich protein 2)
- CXCL1 (C-X-C motif chemokine ligand 1)
- CXCL12 (C-X-C motif chemokine ligand 12)
- CYTH1 (cytohesin 1)
- CYTIP (cytohesin 1 interacting protein)
- DCN (decorin)
- DENND1B (DENN domain containing 1B)
- DST (dystonin)
- EFS (embryonal Fyn-associated substrate)
- EGF (epidermal growth factor)
- EIF5 (eukaryotic translation initiation factor 5)
- FIS1 (fission, mitochondrial 1)
- FKBP11 (FKBP prolyl isomerase 11)
- FOSL1 (FOS like 1, AP-1 transcription factor subunit)
- GJA1 (gap junction protein alpha 1)
- GLUL (glutamate-ammonia ligase)
- GSAP (gamma-secretase activating protein)
- GUSBP11 (GUSB pseudogene 11)
- HACD1 (3-hydroxyacyl-CoA dehydratase 1)
- IFRD2 (interferon related developmental regulator 2)
- IGHD (immunoglobulin heavy constant delta)
- IGHM (immunoglobulin heavy constant mu)
- IGKC (immunoglobulin kappa constant)
- IGL (immunoglobulin lambda locus)
- IGLJ3 (immunoglobulin lambda joining 3)
- IGLL3P (immunoglobulin lambda like polypeptide 3, pseudogene)
- IL6 (interleukin 6)
- IRAK1 (interleukin 1 receptor associated kinase 1)
- JCHAIN (joining chain of multimeric IgA and IgM)
- KEAP1 (kelch like ECH associated protein 1)
- KLK11 (kallikrein related peptidase 11)
- KRT13 (keratin 13)
- LCN2 (lipocalin 2)
- LOX (lysyl oxidase)
- LOXL1 (lysyl oxidase like 1)
- MAP4K4 (mitogen-activated protein kinase kinase kinase kinase 4)
- MEIS2 (Meis homeobox 2)
- MICALL1 (MICAL like 1)
- MMP3 (matrix metallopeptidase 3)
- MOK (MOK protein kinase)
- MSRA (methionine sulfoxide reductase A)
- NFKBIA (NFKB inhibitor alpha)
- NIBAN1 (niban apoptosis regulator 1)
- NKX3-1 (NK3 homeobox 1)
- OLFM4 (olfactomedin 4)
- PCOLCE (procollagen C-endopeptidase enhancer)
- PDGFC (platelet derived growth factor C)
- PDLIM1 (PDZ and LIM domain 1)
- PDZK1IP1 (PDZK1 interacting protein 1)
- PDZRN3 (PDZ domain containing ring finger 3)
- PGM1 (phosphoglucomutase 1)
- PHF11 (PHD finger protein 11)
- PLP2 (proteolipid protein 2)
- POU2AF1 (POU class 2 homeobox associating factor 1)
- PPIC (peptidylprolyl isomerase C)
- PYCR1 (pyrroline-5-carboxylate reductase 1)
- RCN1 (reticulocalbin 1)
- RGCC (regulator of cell cycle)
- SEMA3C (semaphorin 3C)
- SERPINF1 (serpin family F member 1)
- SLC15A2 (solute carrier family 15 member 2)
- SORBS3 (sorbin and SH3 domain containing 3)
- SPAG7 (sperm associated antigen 7)
- TGFB1I1 (transforming growth factor beta 1 induced transcript 1)
- TLCD3A (TLC domain containing 3A)
- TPM4 (tropomyosin 4)
- TRIM22 (tripartite motif containing 22)
- TSPAN8 (tetraspanin 8)
- WASF3 (WASP family member 3)
- WNT5A (Wnt family member 5A)
- XBP1 (X-box binding protein 1)
- YWHAE (tyrosine 3-monooxygenase/tryptophan 5-monooxygenase activation protein epsilon)
